Organism: Mus musculus
Source: Enrichr library SysMyo Muscle Gene Sets
Set type: genes differentially expressed in disease samples or models against controls
Resource: http://sys-myo.rhcloud.com/

Up-regulated or higher (69):
- Adgre5 (adhesion G protein-coupled receptor E5)
- Adgrg1 (adhesion G protein-coupled receptor G1)
- Adm2 (adrenomedullin 2)
- Aldh18a1 (aldehyde dehydrogenase 18 family, member A1)
- Aldh1l2 (aldehyde dehydrogenase 1 family, member L2)
- Asns (asparagine synthetase)
- Aurka (aurora kinase A)
- Bcat1 (branched chain aminotransferase 1, cytosolic)
- Btg1 (BTG anti-proliferation factor 1)
- Bub1b (BUB1B, mitotic checkpoint serine/threonine kinase)
- C1qtnf6 (C1q and tumor necrosis factor related protein 6)
- Ca6 (carbonic anhydrase 6)
- Ccl9 (C-C motif chemokine ligand 9)
- Ccna2 (cyclin A2)
- Ccnb2 (cyclin B2)
- Cdc20 (cell division cycle 20)
- Cdkn3 (cyclin dependent kinase inhibitor 3)
- Cenpa (centromere protein A)
- Cenpk (centromere protein K)
- Cenpm (centromere protein M)
- Chac1 (ChaC, cation transport regulator 1)
- Ckap2 (cytoskeleton associated protein 2)
- Col1a1 (collagen, type I, alpha 1)
- Col5a1 (collagen, type V, alpha 1)
- Creb3l1 (cAMP responsive element binding protein 3-like 1)
- Cth (cystathionine gamma lyase)
- Ctrb1 (chymotrypsinogen B1)
- Dhrs7c (dehydrogenase/reductase 7C)
- Emilin1 (elastin microfibril interfacer 1)
- Fap (fibroblast activation protein)
- Fgf21 (fibroblast growth factor 21)
- Gbp2 (guanylate binding protein 2)
- Ifit1 (interferon-induced protein with tetratricopeptide repeats 1)
- Ifitm1 (interferon induced transmembrane protein 1)
- Iigp1 (interferon inducible GTPase 1)
- Kif18b (kinesin family member 18B)
- Kif20a (kinesin family member 20A)
- Klf2 (Kruppel-like transcription factor 2 (lung))
- Mest (mesoderm specific transcript)
- Mgam (maltase-glucoamylase)
- Mir294 (microRNA 294)
- Mthfd2 (methylenetetrahydrofolate dehydrogenase (NAD+ dependent), methenyltetrahydrofolate cyclohydrolase)
- Naa40 (N(alpha)-acetyltransferase 40, NatD catalytic subunit)
- Ndc80 (NDC80 kinetochore complex component)
- Nnmt (nicotinamide N-methyltransferase)
- Nt5dc2 (5'-nucleotidase domain containing 2)
- Olfml2b (olfactomedin-like 2B)
- Pbk (PDZ binding kinase)
- Pck2 (phosphoenolpyruvate carboxykinase 2 (mitochondrial))
- Plk1 (polo like kinase 1)
- Psat1 (phosphoserine aminotransferase 1)
- Psph (phosphoserine phosphatase)
- Pttg1 (pituitary tumor-transforming gene 1)
- Ramp1 (receptor (calcitonin) activity modifying protein 1)
- Shmt2 (serine hydroxymethyltransferase 2 (mitochondrial))
- Slc1a5 (solute carrier family 1 (neutral amino acid transporter), member 5)
- Slc3a2 (solute carrier family 3 (activators of dibasic and neutral amino acid transport), member 2)
- Sln (sarcolipin)
- Spc24 (SPC24, NDC80 kinetochore complex component, homolog (S. cerevisiae))
- Sulf2 (sulfatase 2)
- Tacc3 (transforming, acidic coiled-coil containing protein 3)
- Tenm4 (teneurin transmembrane protein 4)
- Top2a (topoisomerase (DNA) II alpha)
- Tppp3 (tubulin polymerization-promoting protein family member 3)
- Tpx2 (TPX2, microtubule-associated)
- Traip (TRAF-interacting protein)
- Trib3 (tribbles pseudokinase 3)
- Ttk (Ttk protein kinase)
- Rad51 (RAD51 recombinase)

Gene list: MGS1111 Murine C2C12 myotube day16 prion infected v uninfected GSE44563
Study: GSE44563
